Gene list: CRCGN008_HEPG2_24H:H21
Species: Homo sapiens
Database: Harmonizome dataset Carcinogenome Chemical Perturbation Carcinogenicity Signatures
Description: (2's,6r,7r,z)-7-hydroxy-3',6,7,14-tetramethyl-2,9-dioxa-14-azaspiro[bicyclo[9.5.1]heptadec[11]ene-4,2'-oxirane]-3,8,17-trione 4.98 um perturbation at 24 h in HEPG2 (Carcinogenome)
Set type: small molecule perturbation
Association: gene-small molecule perturbation associations by differential expression of gene following small molecule perturbation
Measurement: gene expression by L1000 assay

Increased expression (24):
CBR3, ANO1, ADRB2, MLLT11, PIH1D1, DNMT3A, KCNK1, SNAP25, GPER1, ADAT1, MAP7, RPA3, CEBPD, IKBKE, CDCA4, CCNF, RAB31, YTHDF1, CEP57, SNX7, KRT23, APBB2, ZNRF2, CD40

Decreased expression (30):
- CCNB2 (cyclin B2)
- OXA1L (OXA1L mitochondrial inner membrane insertase)
- GOLT1B (golgi transport 1B)
- LDHD (lactate dehydrogenase D)
- IARS2 (isoleucyl-tRNA synthetase 2, mitochondrial)
- ZNF586 (zinc finger protein 586)
- POLR2I (RNA polymerase II subunit I)
- ZMIZ1 (zinc finger MIZ-type containing 1)
- ADI1 (acireductone dioxygenase 1)
- RBM42 (RNA binding motif protein 42)
- SLC35F2 (solute carrier family 35 member F2)
- PKIG (cAMP-dependent protein kinase inhibitor gamma)
- HLA-DMA (major histocompatibility complex, class II, DM alpha)
- GNAS (GNAS complex locus)
- MAPK13 (mitogen-activated protein kinase 13)
- TM9SF3 (transmembrane 9 superfamily member 3)
- CAPNS1 (calpain small subunit 1)
- COX6B1 (cytochrome c oxidase subunit 6B1)
- TMEM147 (transmembrane protein 147)
- PSENEN (presenilin enhancer, gamma-secretase subunit)
- PLA2G15 (phospholipase A2 group XV)
- CASP7 (caspase 7)
- RNF167 (ring finger protein 167)
- ZNF146 (zinc finger protein 146)
- LRFN3 (leucine rich repeat and fibronectin type III domain containing 3)
- TBCB (tubulin folding cofactor B)
- GPATCH1 (G-patch domain containing 1)
- ADIPOR2 (adiponectin receptor 2)
- SNUPN (snurportin 1)
- ANXA11 (annexin A11)
